# SOX5 OE FETALCORTEX HUMAN GSE89057 RNASEQ DOWN

Organism: Homo sapiens
Source: ChEA3 benchmark signatures
Content: genes that go down after a single transcription factor is knocked out, knocked down or overexpressed (GEO study)

Genes (89):
- HMGCS1 (3-hydroxy-3-methylglutaryl-CoA synthase 1)
- UBR5 (ubiquitin protein ligase E3 component n-recognin 5)
- TUBA1A (tubulin alpha 1a)
- RDX (radixin)
- PRKDC (protein kinase, DNA-activated, catalytic subunit)
- SYNE2 (spectrin repeat containing nuclear envelope protein 2)
- CALR (calreticulin)
- VCAN (versican)
- PKIA (cAMP-dependent protein kinase inhibitor alpha)
- CENPF (centromere protein F)
- MSMO1 (methylsterol monooxygenase 1)
- MTRNR2L4 (MT-RNR2 like 4 (pseudogene))
- CCND2 (cyclin D2)
- VIM (vimentin)
- H2AC8 (H2A clustered histone 8)
- DPYSL5 (dihydropyrimidinase like 5)
- MDGA1 (MAM domain containing glycosylphosphatidylinositol anchor 1)
- MT-CO1 (mitochondrially encoded cytochrome c oxidase I)
- NCAN (neurocan)
- CALM2 (calmodulin 2)
- TTC28 (tetratricopeptide repeat domain 28)
- DAB1 (DAB adaptor protein 1)
- CDK5R1 (cyclin dependent kinase 5 regulatory subunit 1)
- SYT4 (synaptotagmin 4)
- EIF4EBP2 (eukaryotic translation initiation factor 4E binding protein 2)
- RASSF2 (Ras association domain family member 2)
- SLC22A5 (solute carrier family 22 member 5)
- ILDR2 (immunoglobulin like domain containing receptor 2)
- NUDT3 (nudix hydrolase 3)
- SLC1A2 (solute carrier family 1 member 2)
- MAPT (microtubule associated protein tau)
- ADGRV1 (adhesion G protein-coupled receptor V1)
- TNC (tenascin C)
- TUBA1B (tubulin alpha 1b)
- PLXNA4 (plexin A4)
- ATP1A2 (ATPase Na+/K+ transporting subunit alpha 2)
- NBPF19 (NBPF member 19)
- ANK2 (ankyrin 2)
- PTPRZ1 (protein tyrosine phosphatase receptor type Z1)
- SEMA3A (semaphorin 3A)
- FAT3 (FAT atypical cadherin 3)
- RGS4 (regulator of G protein signaling 4)
- FAT4 (FAT atypical cadherin 4)
- CALM1 (calmodulin 1)
- MAP1B (microtubule associated protein 1B)
- ADD2 (adducin 2)
- PBX1 (PBX homeobox 1)
- FABP7 (fatty acid binding protein 7)
- PTN (pleiotrophin)
- GFAP (glial fibrillary acidic protein)
- CTTNBP2 (cortactin binding protein 2)
- DCX (doublecortin)
- MOXD1 (monooxygenase DBH like 1)
- SLC1A3 (solute carrier family 1 member 3)
- UBR4 (ubiquitin protein ligase E3 component n-recognin 4)
- ZBTB20 (zinc finger and BTB domain containing 20)
- PPP2CA (protein phosphatase 2 catalytic subunit alpha)
- LIFR (LIF receptor subunit alpha)
- FAT1 (FAT atypical cadherin 1)
- ZEB1 (zinc finger E-box binding homeobox 1)
- DPYSL3 (dihydropyrimidinase like 3)
- PLCE1 (phospholipase C epsilon 1)
- UACA (uveal autoantigen with coiled-coil domains and ankyrin repeats)
- SATB2 (SATB homeobox 2)
- TJP1 (tight junction protein 1)
- PEA15 (proliferation and apoptosis adaptor protein 15)
- DDAH1 (dimethylarginine dimethylaminohydrolase 1)
- APC (APC regulator of Wnt signaling pathway)
- KIF26B (kinesin family member 26B)
- GPM6B (glycoprotein M6B)
- GLI3 (GLI family zinc finger 3)
- GTF2IP1 (general transcription factor IIi pseudogene 1)
- CHRDL1 (chordin like 1)
- SLC2A13 (solute carrier family 2 member 13)
- RAB6A (RAB6A, member RAS oncogene family)
- ZBTB18 (zinc finger and BTB domain containing 18)
- TOP2A (DNA topoisomerase II alpha)
- PDGFRA (platelet derived growth factor receptor alpha)
- KIAA1549 (KIAA1549)
- EIF3CL (eukaryotic translation initiation factor 3 subunit C like)
- BCAN (brevican)
- HMGCR (3-hydroxy-3-methylglutaryl-CoA reductase)
- NOTCH2 (notch receptor 2)
- SEPTIN7 (septin 7)
- QKI (QKI, KH domain containing RNA binding)
- CDH4 (cadherin 4)
- EGFR (epidermal growth factor receptor)
- MLLT3 (MLLT3 super elongation complex subunit)
- MTRNR2L12 (MT-RNR2 like 12 (pseudogene))
